Organism: Homo sapiens
Source: Harmonizome dataset CMAP Signatures of Differentially Expressed Genes for Small Molecules
Set type: small molecule perturbation
Association: gene-small molecule associations by differential expression of gene following small molecule perturbation
Measurement: gene expression by microarray

Increased expression (99):
FST, PTGDS, A2M, MYBPC3, DMPK, UCHL1, KIF13A, RUSC2, SSX1, TBXA2R, LARP6, HEY1, LDHB, PLAAT4, KLK13, ZFP36L2, GPRC5D, HOXA10, NUMA1, ARVCF, CHAC1, NFATC1, MADCAM1, MAPRE3, FGF1,
ATP10A, IFT27, XIST, CEACAM5, NOVA2, ITM2C, SYDE1, GFER, AVPR1B, RBFOX1, ADAM5, CLCN4, BTG2, NUPR1, SLC52A1, PEG10, CACNB1, SEMA4A, PAK4, SH3TC1, EPM2A, KLHL29, MBD2, PHLDB1, DDX3Y,
TGFB2, AP5Z1, AFDN, RAB6B, FCER1G, FUT7, NDRG2, CALCR, GRK5, TM4SF1, LILRB3, KCNMB1, CFHR4, PDGFC, DEF6, DDIT4, TTLL7, TUBB2B, CD300C, WSCD1, INHBE, VIM, GPLD1, PKD1, DCTN1,
VIPR1, SOX2, ITGB3, AKR1B1, CASP10, PURG, LAMA4, CTIF, CDKN2A, RND1, CTSS, PLD1, KIR2DS1, TMPRSS11D, POPDC3, KRT83, GRM4, MAGEA3, ODAD2, ING4, HOXA11, LHX1, SIGLEC7, TNFSF10

Decreased expression (97):
- DEAF1 (DEAF1 transcription factor)
- PLEKHO2 (pleckstrin homology domain containing O2)
- SPINK4 (serine peptidase inhibitor Kazal type 4)
- FKBP5 (FKBP prolyl isomerase 5)
- R3HCC1L (R3H domain and coiled-coil containing 1 like)
- MVP (major vault protein)
- TPST2 (tyrosylprotein sulfotransferase 2)
- PGP (phosphoglycolate phosphatase)
- PIGN (phosphatidylinositol glycan anchor biosynthesis class N)
- TMA16 (translation machinery associated 16 homolog)
- LOXL3 (lysyl oxidase like 3)
- SLC67A1-AS (SLC67A1 antisense RNA)
- SNAPC2 (small nuclear RNA activating complex polypeptide 2)
- GJA1 (gap junction protein alpha 1)
- CYP26A1 (cytochrome P450 family 26 subfamily A member 1)
- VCPIP1 (valosin containing protein interacting protein 1)
- ELOVL2 (ELOVL fatty acid elongase 2)
- SP1 (Sp1 transcription factor)
- NPY5R (neuropeptide Y receptor Y5)
- ERN2 (endoplasmic reticulum to nucleus signaling 2)
- UNC93B1 (unc-93B1 regulator of TLR signaling)
- PRPH (peripherin)
- NPY1R (neuropeptide Y receptor Y1)
- RASGRP1 (RAS guanyl releasing protein 1)
- GDAP1 (ganglioside induced differentiation associated protein 1)
- ADTRP (androgen dependent TFPI regulating protein)
- EPN1 (epsin 1)
- CHM (CHM Rab escort protein)
- ASPHD1 (aspartate beta-hydroxylase domain containing 1)
- TNFSF9 (TNF superfamily member 9)
- ALDH1B1 (aldehyde dehydrogenase 1 family member B1)
- IGFBP6 (insulin like growth factor binding protein 6)
- MTNAP1 (mitochondrial nucleoid associated protein 1)
- ZNF324 (zinc finger protein 324)
- STRN (striatin)
- SSTR4 (somatostatin receptor 4)
- RCAN3 (regulator of calcineurin 3)
- PDZK1 (PDZ domain containing 1)
- TMPRSS3 (transmembrane serine protease 3)
- PODXL (podocalyxin like)
- INO80D (INO80 complex subunit D)
- DVL1 (dishevelled segment polarity protein 1)
- KLHL36 (kelch like family member 36)
- SYCP2 (synaptonemal complex protein 2)
- CHRM3 (cholinergic receptor muscarinic 3)
- ZNF204P (zinc finger protein 204, pseudogene)
- EDAR (ectodysplasin A receptor)
- KREMEN2 (kringle containing transmembrane protein 2)
- ARTN (artemin)
- GFI1 (growth factor independent 1 transcriptional repressor)
- CES3 (carboxylesterase 3)
- ADGRG2 (adhesion G protein-coupled receptor G2)
- TMEM45A (transmembrane protein 45A)
- S100A9 (S100 calcium binding protein A9)
- IL4R (interleukin 4 receptor)
- DNAJA4 (DnaJ heat shock protein family (Hsp40) member A4)
- SULT4A1 (sulfotransferase family 4A member 1)
- HAMP (hepcidin antimicrobial peptide)
- GIT1 (GIT ArfGAP 1)
- GASK1B (golgi associated kinase 1B)
- CXCL12 (C-X-C motif chemokine ligand 12)
- ARHGEF17 (Rho guanine nucleotide exchange factor 17)
- KLK5 (kallikrein related peptidase 5)
- RNF39 (ring finger protein 39)
- MUM1
- TUBA3C (tubulin alpha 3c)
- OR1G1 (olfactory receptor family 1 subfamily G member 1)
- EGR3 (early growth response 3)
- OVGP1 (oviductal glycoprotein 1)
- ZNF480 (zinc finger protein 480)
- AKIP1 (A-kinase interacting protein 1)
- TGFBR1 (transforming growth factor beta receptor 1)
- CHKB (choline kinase beta)
- GNA13 (G protein subunit alpha 13)
- NR1H3 (nuclear receptor subfamily 1 group H member 3)
- IPO8 (importin 8)
- C14orf93 (chromosome 14 open reading frame 93)
- PYCR3 (pyrroline-5-carboxylate reductase 3)
- ZBTB44 (zinc finger and BTB domain containing 44)
- PCDHB13 (protocadherin beta 13)
- RRP9 (ribosomal RNA processing 9, U3 small nucleolar RNA binding protein)
- HS3ST3A1 (heparan sulfate-glucosamine 3-sulfotransferase 3A1)
- PODNL1 (podocan like 1)
- PRSS53 (serine protease 53)
- RHOBTB2 (Rho related BTB domain containing 2)
- CRLF1 (cytokine receptor like factor 1)
- SULT1B1 (sulfotransferase family 1B member 1)
- SGK1 (serum/glucocorticoid regulated kinase 1)
- NALF1 (NALCN channel auxiliary factor 1)
- ATG16L1 (autophagy related 16 like 1)
- SENP7 (SUMO specific peptidase 7)
- MYBL1 (MYB proto-oncogene like 1)
- CUEDC1 (CUE domain containing 1)
- ZNF254 (zinc finger protein 254)
- S100A7 (S100 calcium binding protein A7)
- ZNF141 (zinc finger protein 141)
- GJA9 (gap junction protein alpha 9)

Gene list: meclozine-5607
